Organism: Homo sapiens
Source: Enrichr library LINCS L1000 Chem Pert
Set type: genes differentially expressed after treatment with a drug or compound
Resource: https://clue.io/

Up-regulated or higher (29):
AAMDC, ANXA2P1, ANXA2P2, APOA1, ASRGL1, CAPN9, DICER1, DMAC2, FBXO24, GJB3, GLO1, GNG5, GPRASP3, GRK6, HSPA1L, HTR3A, IGFALS, IGSF3, IL22RA1, KCNJ12, KDM5B, LASP1, OLFML2B, PTPRC, SHTN1,
TAF1D, TCF12, TJP1, TSSK2

Down-regulated or lower (133):
ABCD2, ABCF1, ACAA1, ADAM10, ADCY10, AICDA, AKAP13, ALOX12, ALX3, AMDHD2, ANXA11, ANXA5, ARID5B, ARIH2, ARPC2, ASB1, ASIC2, AUH, AURKA, BBIP1, BCAT2, BIN3-IT1, CA4, CACNA1I, CARMIL1,
CCNL1, CCR9, CCT8, CD180, CD84, CDKL5, CHIC2, CLDN9, CLEC16A, COL10A1, COL8A1, COL9A2, CPSF1, CSTB, CTF1, CTRL, CYLD, CYP27B1, CYRIA, DAP, DAXX, DCAF8, DDIT4, DEGS1, DMAC2L,
DNAI2, DNAJA3, DNALI1, DOC2B, DPYSL3, EDNRB, EED, EIF4A1, ELAC1, ELF5, ENTREP3, EPO, ESR1, FAM149B1, FCHSD2, FFAR3, FGFR2, FKBP4, FKSG49, FOXC2, FTCD, FUT7, GJB1, GNA12, GNPDA1,
GOSR1, GOSR2, GPHN, GRB10, GRIK1, GRIN2C, GYS1, HDAC6, HEG1, HIKESHI, HROB, HS3ST1, ICAM3, IFNA2, IQGAP1, JADE2, JPT2, KHDC4, KLHL21, LHX1, LIPA, MAP2K5, MAPKAPK2, METRN, MNAT1,
NNT, NOS3, NUS1P3, P4HTM, PCM1, PLCB3, PLSCR3, PPIL2, PSMD2, PSME2, RAB3GAP1, RECK, RPN1, SACK1E, SESN1, SGCB, SH3BP5, SKIC2, SLC25A14, SMNDC1, SORBS3, SPAG7, STAT3, STAT5B, TASOR2,
TCERG1, TIMP2, TMCO1, TP53BP1, TSR3, TWF2, USP14, ZNF586

Gene set: CPC013 HT29 6H-BRD-K87909389-10.0
